Gene set: CPC019 MCF7 6H-BRD-K96076993-10.0
Species: Homo sapiens
Database: Enrichr library LINCS L1000 Chem Pert
Set type: genes differentially expressed after treatment with a drug or compound
Resource: https://clue.io/

Up-regulated or higher (159):
AASS, ABCA5, ABCD3, ACO2, ACTN1, ADH5, AK2, AKAP8L, AKAP9, ALDH3A2, ANKRD10, ANXA2P1, ANXA4, AP2S1, APEH, AQP1, ARHGAP33, ARHGAP35, ARID4B, ASPN, ASRGL1, ATN1, ATP1A1, ATP2B3, AURKA,
BAP1, BMP4, BSPRY, C11orf71, C5, CA4, CACNA1B, CACNA1D, CACNG4, CACNG5, CALM3, CALU, CAV2, CCDC59, CCL25, CCND2, CCR3, CCR9, CD44, CDH3, CENPC, CEP104, CEP76, CHD8, CLDN7,
CLEC16A, COG7, COL11A2, COPZ2, CYLD, CYP2A7P1, DCAF10, DDX23, DGCR11, DICER1, DVL1, DYRK2, DYSF, EAPP, EGFR, EI24, ELF5, EN1, EPOR, ESR1, FAM168B, FBXL12, FER, FGF5, FGF6,
FLAD1, FNBP1, FOXC2, FOXRED2, GABRB3, GARRE1, GCFC2, GHITM, GOLGA2, GPKOW, GPR107, H2BC4, HDAC6, HDGFL3, HEMK1, HNF4G, HNRNPDL, HOMER2, HOPX, HSP90B1, HSPH1, IGHM, INKA2, ITPR1, KCNF1,
KHDRBS1, KIRREL1, KLHL21, LAP3, LOXL1, MELK, MPC2, MTHFD2, NABP1, NFIB, NOP16, NOX4, NREP, ODR4, OGFRL1, P4HA2, PAX4, PHGDH, PKP3, PLCE1, PRCP, PSMD10, PTK2B, PTMA, PTPN1,
PWP1, RAD50, RAD9A, RASL12, REEP5, REG1CP, RITA1, RNF167, RPAP1, SH3BP5, SLC25A13, SLC27A3, SLC35A1, SMNDC1, SMYD3, SNX6, SORBS3, STIMATE, SUB1, SYK, SZRD1, TAF1A, TJAP1, TLCD3A, TRIM13,
UBE2C, UBE3B, UBQLN2, UTP14A, VWA7, XPO7, ZNF586, ZSWIM1, ZW10

Down-regulated or lower (97):
WDR83OS, DCP1A, CUL4B, LPGAT1, PRUNE1, ELF4, NPY, DKK3, ATP2A3, C2orf72, VCP, CMPK1, EFNA4, FXYD5, DNAH3, GLRA2, GZMK, EPS8L1, HSD17B12, ALPL, CPOX, DCAF7, DNAJB1, HDLBP, STAT3,
DLK2, CLEC1B, FAF1, ADRA1A, CD58, CTAG2, EYA2, FFAR2, DNAJA2, NOTCH1, HTR5A, KLK8, CACTIN, USP14, DNPH1, CLN5, ETHE1, BBIP1, ARMCX6, ALDOA, CPNE3, GM2A, CCDC33, CEND1, COL19A1,
SLC35F6, CD63, BIN3-IT1, FYN, CTSE, COPS7B, IQGAP2, AP1M2, DIMT1, EHMT1, P2RY2, WIPF2, COPB2, ANK2, DCPS, RBCK1, AHNAK, SMIM7, RSRP1, GNPAT, CASP7, CEP85, ASGR1, ZNF451, VCAN,
IL16, MSH6, AFF1, BDH1, COPS8, ESRP2, GTF3A, KPLCE, AKAP13, ACTL7A, LINC01565, ESD, COBLL1, CCDC40, CTNNA1, DBR1, NSUN5, CCL5, ADCY9, ARFIP1, P2RY14, IDH3A
